Organism: Homo sapiens
Source: Enrichr library LINCS L1000 Chem Pert
Set type: genes differentially expressed after treatment with a drug or compound
Resource: https://clue.io/

Up-regulated or higher (116):
- COL1A1 (collagen type I alpha 1 chain)
- SPICE1 (spindle and centriole associated protein 1)
- APOC1 (apolipoprotein C1)
- APEH (acylaminoacyl-peptide hydrolase)
- CTF1 (cardiotrophin 1)
- EP400 (E1A binding protein p400)
- DHX38 (DEAH-box helicase 38)
- AKR1C1 (aldo-keto reductase family 1 member C1)
- PPM1B (protein phosphatase, Mg2+/Mn2+ dependent 1B)
- NPRL3 (NPR3 like, GATOR1 complex subunit)
- TPT1 (tumor protein, translationally-controlled 1)
- NAXD (NAD(P)HX dehydratase)
- JUN (Jun proto-oncogene, AP-1 transcription factor subunit)
- CIZ1 (CDKN1A interacting zinc finger protein 1)
- ERLIN1 (ER lipid raft associated 1)
- CCR9 (C-C motif chemokine receptor 9)
- FMO2 (flavin containing dimethylaniline monoxygenase 2)
- HEY1 (hes related family bHLH transcription factor with YRPW motif 1)
- COPS7B (COP9 signalosome subunit 7B)
- AMT (aminomethyltransferase)
- CLTA (clathrin light chain A)
- CLEC4A (C-type lectin domain family 4 member A)
- CNOT6 (CCR4-NOT transcription complex subunit 6)
- ZWINT (ZW10 interacting kinetochore protein)
- ARHGAP28 (Rho GTPase activating protein 28)
- CEP83 (centrosomal protein 83)
- CLPX (caseinolytic mitochondrial matrix peptidase chaperone subunit X)
- CCL25 (C-C motif chemokine ligand 25)
- ZSWIM1 (zinc finger SWIM-type containing 1)
- XK (X-linked Kx blood group antigen, Kell and VPS13A binding protein)
- BCLAF1 (BCL2 associated transcription factor 1)
- PTK2B (protein tyrosine kinase 2 beta)
- COPS8 (COP9 signalosome subunit 8)
- DENR (density regulated re-initiation and release factor)
- DHRS2 (dehydrogenase/reductase 2)
- PCM1 (pericentriolar material 1)
- EDA (ectodysplasin A)
- DMAC2 (distal membrane arm assembly component 2)
- ARHGAP35 (Rho GTPase activating protein 35)
- DMPK (DM1 protein kinase)
- CBFA2T2 (CBFA2/RUNX1 partner transcriptional co-repressor 2)
- ALMS1 (ALMS1 centrosome and basal body associated protein)
- CACYBP (calcyclin binding protein)
- BCL10 (BCL10 immune signaling adaptor)
- NRXN3 (neurexin 3)
- BATF (basic leucine zipper ATF-like transcription factor)
- MARS1 (methionyl-tRNA synthetase 1)
- ANXA2P2 (annexin A2 pseudogene 2)
- EPOR (erythropoietin receptor)
- DDAH2 (DDAH family member 2, ADMA-independent)
- ATXN2L (ataxin 2 like)
- ASRGL1 (asparaginase and isoaspartyl peptidase 1)
- PLEKHH3 (pleckstrin homology, MyTH4 and FERM domain containing H3)
- KIAA0753 (KIAA0753)
- TGFB2 (transforming growth factor beta 2)
- ADGRE5 (adhesion G protein-coupled receptor E5)
- DSG2 (desmoglein 2)
- ITGA8 (integrin subunit alpha 8)
- MPC2 (mitochondrial pyruvate carrier 2)
- KCNK5 (potassium two pore domain channel subfamily K member 5)
- DEPDC1 (DEP domain containing 1)
- CASC3 (CASC3 exon junction complex subunit)
- CTRB2 (chymotrypsinogen B2)
- CROCC (ciliary rootlet coiled-coil, rootletin)
- CDH3 (cadherin 3)
- ATP6V0A2 (ATPase H+ transporting V0 subunit a2)
- HSD17B11 (hydroxysteroid 17-beta dehydrogenase 11)
- ADA (adenosine deaminase)
- AAK1 (AP2 associated kinase 1)
- CNTNAP2 (contactin associated protein 2)
- EIF4B (eukaryotic translation initiation factor 4B)
- ANK1 (ankyrin 1)
- PKP3 (plakophilin 3)
- MAP7D3 (MAP7 domain containing 3)
- LSM14A (LSM14A mRNA processing body assembly factor)
- ESR1 (estrogen receptor 1)
- SOS2 (SOS Ras/Rho guanine nucleotide exchange factor 2)
- DHRS12 (dehydrogenase/reductase 12)
- CCNA2 (cyclin A2)
- XPO7 (exportin 7)
- RGS2 (regulator of G protein signaling 2)
- AMZ2 (archaelysin family metallopeptidase 2)
- ABI2 (abl interactor 2)
- HLA-DQB1 (major histocompatibility complex, class II, DQ beta 1)
- NOTCH1 (notch receptor 1)
- NIPSNAP1 (nipsnap homolog 1)
- ZXDC (ZXD family zinc finger C)
- CA12 (carbonic anhydrase 12)
- ARHGAP22 (Rho GTPase activating protein 22)
- CLN8 (CLN8 transmembrane ER and ERGIC protein)
- SPACA9 (sperm acrosome associated 9)
- CRIPT (CXXC repeat containing interactor of PDZ3 domain)
- ZWILCH (zwilch kinetochore protein)
- C2CD5 (C2 calcium dependent domain containing 5)
- ADH5 (alcohol dehydrogenase 5 (class III), chi polypeptide)
- CAPZB (capping actin protein of muscle Z-line subunit beta)
- L1CAM (L1 cell adhesion molecule)
- CHRDL1 (chordin like 1)
- BCL2A1 (BCL2 related protein A1)
- APOE (apolipoprotein E)
- SYNGR3 (synaptogyrin 3)
- L1TD1 (LINE1 type transposase domain containing 1)
- CD7 (CD7 molecule)
- GNB5 (G protein subunit beta 5)
- GALR1 (galanin receptor 1)
- GYG2 (glycogenin 2)
- EAF2 (ELL associated factor 2)
- IL27RA (interleukin 27 receptor subunit alpha)
- CDHR1 (cadherin related family member 1)
- BMP8A (bone morphogenetic protein 8a)
- DNTTIP2 (deoxynucleotidyltransferase terminal interacting protein 2)
- CREBL2 (cAMP responsive element binding protein like 2)
- SNCA (synuclein alpha)
- CASP6 (caspase 6)
- SLC27A3 (solute carrier family 27 member 3)
- CD4 (CD4 molecule)

Down-regulated or lower (83):
- CPOX (coproporphyrinogen oxidase)
- DPY19L2P2 (DPY19L2 pseudogene 2)
- MIA2 (MIA SH3 domain ER export factor 2)
- ACTL7A (actin like 7A)
- IKZF4 (IKAROS family zinc finger 4)
- ZYX (zyxin)
- IER3IP1 (immediate early response 3 interacting protein 1)
- RAD9A (RAD9 checkpoint clamp component A)
- CACNA1I (calcium voltage-gated channel subunit alpha1 I)
- ZSCAN16 (zinc finger and SCAN domain containing 16)
- ADAR (adenosine deaminase RNA specific)
- HSPA8 (heat shock protein family A (Hsp70) member 8)
- FRMD8 (FERM domain containing 8)
- GHRHR (growth hormone releasing hormone receptor)
- HSPH1 (heat shock protein family H (Hsp110) member 1)
- ZZEF1 (zinc finger ZZ-type and EF-hand domain containing 1)
- MRPL19 (mitochondrial ribosomal protein L19)
- ALDH9A1 (aldehyde dehydrogenase 9 family member A1)
- TBPL1 (TATA-box binding protein like 1)
- TNFAIP8 (TNF alpha induced protein 8)
- DCAF6 (DDB1 and CUL4 associated factor 6)
- ALDOA (aldolase, fructose-bisphosphate A)
- RIPK2 (receptor interacting serine/threonine kinase 2)
- GABRR2 (gamma-aminobutyric acid type A receptor subunit rho2)
- GPC5 (glypican 5)
- ARSD (arylsulfatase D)
- GMFB (glia maturation factor beta)
- CCND3 (cyclin D3)
- ACOT7 (acyl-CoA thioesterase 7)
- MARCKS (myristoylated alanine rich protein kinase C substrate)
- ZNF10 (zinc finger protein 10)
- DPYSL3 (dihydropyrimidinase like 3)
- PLXNA1 (plexin A1)
- FSD1 (fibronectin type III and SPRY domain containing 1)
- MELK (maternal embryonic leucine zipper kinase)
- CNTNAP2 (contactin associated protein 2)
- KRT16 (keratin 16)
- PLP1 (proteolipid protein 1)
- GM2A (ganglioside GM2 activator)
- DIPK2B (divergent protein kinase domain 2B)
- LDB3 (LIM domain binding 3)
- API5 (apoptosis inhibitor 5)
- ATF7IP (activating transcription factor 7 interacting protein)
- DNASE1L2 (deoxyribonuclease 1 like 2)
- HTR5A (5-hydroxytryptamine receptor 5A)
- DYNLL1 (dynein light chain LC8-type 1)
- TARBP1 (tRNA guanosine 2 -O-methyltransferase TARBP1)
- TRAPPC3 (trafficking protein particle complex subunit 3)
- ATXN2L (ataxin 2 like)
- TDRD3 (tudor domain containing 3)
- ZSCAN12 (zinc finger and SCAN domain containing 12)
- YRDC (yrdC N6-threonylcarbamoyltransferase domain containing)
- CYP1A2 (cytochrome P450 family 1 subfamily A member 2)
- IDS (iduronate 2-sulfatase)
- EHBP1 (EH domain binding protein 1)
- KCNK7 (potassium two pore domain channel subfamily K member 7)
- CFAP298 (cilia and flagella associated protein 298)
- IMPG1 (interphotoreceptor matrix proteoglycan 1)
- CD80 (CD80 molecule)
- HSPA13 (heat shock protein family A (Hsp70) member 13)
- ATP8B2 (ATPase phospholipid transporting 8B2)
- SSTR3 (somatostatin receptor 3)
- CCL19 (C-C motif chemokine ligand 19)
- CXCR5 (C-X-C motif chemokine receptor 5)
- AKT3 (AKT serine/threonine kinase 3)
- ETF1 (eukaryotic translation termination factor 1)
- KIR3DL1 (killer cell immunoglobulin like receptor, three Ig domains and long cytoplasmic tail 1)
- ARL2BP (ARF like GTPase 2 binding protein)
- CLEC1B (C-type lectin domain family 1 member B)
- RPL3 (ribosomal protein L3)
- RNASEH2A (ribonuclease H2 subunit A)
- MYO1F (myosin IF)
- IL18RAP (interleukin 18 receptor accessory protein)
- CDC42BPA (CDC42 binding protein kinase alpha)
- KALRN (kalirin RhoGEF kinase)
- AFM (afamin)
- GATD3 (glutamine amidotransferase class 1 domain containing 3)
- GABRE (gamma-aminobutyric acid type A receptor subunit epsilon)
- BCL7A (BAF chromatin remodeling complex subunit BCL7A)
- IGFBP1 (insulin like growth factor binding protein 1)
- KLK8 (kallikrein related peptidase 8)
- AFF1 (ALF transcription elongation factor 1)
- ACOX1 (acyl-CoA oxidase 1)

Gene set: CPC006 H1299 6H-dl-pdmp-64.0
